# BRD-K95457967

Organism: Homo sapiens
Source: Harmonizome dataset LINCS L1000 CMAP Chemical Perturbation Consensus Signatures
Set type: small molecule perturbation
Association: gene-small molecule associations by differential expression of gene following small molecule perturbation
Measurement: gene expression by L1000 assay

Increased expression (57):
BTK, FRS2, ETV1, MED1, RRS1, TLR4, SIRPG, ZNF202, LCP2, IREB2, LILRB4, FMO4, AVIL, ITGAX, CRTAM, CIITA, GZMH, RASA3, PCF11, ATM, ZNF426, ZNF816, RALGPS2, CLEC7A, ZNF710,
CR1, MED18, AXIN1, RIPOR2, MOSPD2, GATM, SUZ12, OBI1, RAP2B, KRT1, FLI1, RGS13, NR1I3, DOK2, ST20, EDAR, ZW10, TOB2, CYBC1, LLGL2, RPS28, BICD1, ABHD5, ZNF562, DENND1C,
CC2D2B, HAL, RPRM, SNORA21, ZNF665, PADI1, NSUN6

Decreased expression (45):
GNAS HOXD13 TXNDC9 SPR MEOX2 PHF11 MYH11 ITGB6 MN1 SOX11 UXS1 EIF5B CHD3 VPS28 USP2 LINC02249 PRSS50 CADM3-AS1 ZEB1 RALGAPB PCDHA6 ZFHX3 SLC25A3 IL13RA2 OR12D3
PRAMEF12 GDAP1L1 BUB1B TLX2 SOHLH2 CLIP3 VIP TUBA1B NPY5R MPDZ PTPRH AKR1B10 INA SMAD9 B9D2 CHGB TUBA1C MYO3A METTL22 DHX58
